Cobalt dichloride hexahydrate 24643 rat GSE51207 sample 3115
Rattus norvegicus, Enrichr library Drug Perturbations from GEO

Study: GSE51207
Set type: genes differentially expressed after treatment with a drug or compound
Resource: http://www.ncbi.nlm.nih.gov/geo/

Up-regulated or higher (203):
Osgin1, Zrsr2-ps1, Mllt11, Kdm3a, Pelo, Gsta3, Lin54, Adamts1, Hmox1, Rcan2, Vegfa, Oser1, Creb3, Ell, Ubxn2a, Akr1b15, Snx10, Cdt1, Ubxn4, Slc2a1, Rlf, Spta1, Abca4, Zfp418, Dedd2,
Txnrd1, Rusc2, Lnpk, Pygl, Dync1h1, Iqub, Zfp819, LOC679612, Ly96, Dnajb1, Gpr107, Cgrrf1, Zxdc, Psmd5, Siah2, Gadd45a, Mt1a, Fcgr2al1, Zfp772, Abcc4, Riok3, Ppp1r15a, LOC685111, Abcb6, Insig2,
Man2a1, Akr1c19, Gch1, LOC100363662, Pfkl, Ostf1, Fbxo30, Pir, Bnip3, Hspb8, Zfand2a, Arl11, Slc17a1, Psmd3, Psmd1, Bag2, Zfp629, Zfyve1, Cep152, Psmd14, Mybl2, LOC100362543, Zbtb7b, Cym, Psmd12,
Psmb3, Ctsd, Pdk1, Entpd5, Cpeb1, Ugt2b7, Maff, Slc3a2, Cdr2, Sema6a, Ero1a, Cxcl10, Map2k3, Adrm1, Nup50, Whamm, LOC685305, Cited1, Jdp2, Atg14, Gys1, Klf5, Marchf3, Mir29c, Gzmc,
P2ry2, Akr1c12, Atf3, Ptgr1, Gclc, Slc17a3, Stbd1, Ca9, Slc30a1, Gsta5, Apln, Bard1, Maco1, Nploc4, Slc15a4, Epb41, Abhd2, Usp14, Trib3, Napb, Cdv3, Ak4, Gli4, Scpep1, Slc7a11,
Slc25a33, Ddit4, Ptges2, Fam110b, Edrf1, Ctdp1, Aldoa, Creg1, Mocos, Ercc1, Afg3l2, Kcne4, Rex1bd, Higd1a, LOC686862, Gsr, Sh3tc1, Rnf126, Slc6a9, Stc1, Gnat3, Tatdn2, Akr7a3, Srxn1, Rab11fip5,
Tcp11l2, P4ha1, Hpse, Irx2, Gclm, Zfp956, Hspa1b, Ube2o, Aldh3a1, Abhd10, Rtn4r, Slc48a1, Igfbp6, Pgm1, Acvr2a, Nampt, Gnb1l, Zfp367, Tex10, DDIT4L2, Abhd5, Arhgef2, Aldh1a1, Dnajb9, Bhlhe40,
Ankrd37, Gdf15, Dusp5, Ufd1, Casp4, Usp33, Chordc1, Chka, Fnip1, LOC102549726, Hspa1a, Osbpl2, Mafk, Chpf2, LOC683463, Ifrd1, Sccpdh, Tacc2, Ddit3, Me1, Gbe1, Trim16, Bach1, Gpi, Rtn1,
Rsad2, Bfar, Stk40

Down-regulated or lower (397):
A1I3, Abca7, Abca8a, Abcg3l1, Abcg5, Abcg8, Ablim3, Ackr3, Aco1, Acot3, Adamts4, Adss1, Adtrp, Afmid, Agxt2, Ahsg, Akap7, Aldob, Angptl4, Anks4b, Anpep, Anxa4, Aox4, Apbb1, Apcs,
Apoa5, Apoc1, Aqp5, Aqp8, Areg, Arg1, Arl15, Asprv1, Atp1a2, Azgp1, B4galnt1, B4galt6, Bcas1, Bckdk, Bphl, Bscl2, Btd, C1s, C2cd5, C4a, C4bpa, C5, C8a, C9, Calml4,
Camkmt, Capn6, Casq1, Cav2, Cbr4, Cbs, Ccdc125, Ccnb1, Ccnb2, Cd36, Cdc14a, Cdc42ep5, Cdh17, Cdkn3, Cds1, Cela1, Celsr1, Cenpe, Cenpw, Cfb, Cfh, Chd3, Chdh, Chi3l1, Chn2,
Chrd, Cidec, Cldn2, Cln5, Nat8f5, Cndp1, Coa4, Col9a1, Cp, Cpa2, Cpb2, Cpped1, Crot, Crp, Cryba4, Crybg2, Cryz, Cspg5, Cxcl9, Cyp1a1, Cyp1a2, Cyp2b2, Cyp2b3, Cyp4f4, Dact1,
Dapl1, Ddah1, Ddc, Decr1, Dgka, Dixdc1, Dmrt1, Dnase1l3, Dnase2b, Dusp23, Dync1i1, Dync2li1, Ech1, Echdc2, Edem2, Eeig2, Ehf, Eid2b, Elf5, Elovl6, Epb41l4a, Etfb, Etfrf1, Etl4, F5,
Fam107a, Fam25a, Fam89a, Fasn, Fdxacb1, Fga, Fgf1, Fggy, Filip1l, Fjx1, Fmo2, Fmo3, Fmo4, Foxq1, Furin, Fut4, Fxyd3, Gal3st1, Galnt4, Gamt, Gckr, Gjb1, Gng3, Golm1, Golt1a,
Gpr88, Gpsm2, Gpx1, Grb14, Gstt1, Gys2, H1f0, Hacl1, Hgfac, Hmgb3, Hmgcs2, Hp, Hpd, Hsd17b7, Htra1, Id4, Ifitm1, Ifitm3, Il18, Ildr2, Inhbb, Inmt, Irak2, Itgb6, Itih1,
Itih3, Itih4, Kif12, Kifap3, Klrb1a, Kng1, Kng2, Knstrn, Krt19, Krt36, L3mbtl3, Lage3, Lect2, Limd2, Lmcd1, Kyat3, LOC100365070, LOC100365106, LOC100910396, LOC100910973, LOC100912219, LOC100912222, C13h2orf76, Pgcka1, Casd1,
Thbs3, Lrmda, Tcim, Stmp1, Uqcc6, Lpar6, Lpcat1, Lrp2, Lrp4, Lrrk1, Lsm10, Ltbp1, Mapk15, Matn3, Mbip, Mboat1, Mia, Mmp7, Morn5, Mpnd, Ms4a8, Msi2, Mtcl1, Mtmr11, Mycn,
Myh14, Mylk, Myof, Myrf, Myzap, Nat1, Nat8, Nat8b, Nedd9, Neil1, Nek5, Nfe2, Niban1, Nit2, Nostrin, Notch1, Nrp1, Ntpcr, Nudt14, Nudt18, Olfml3, Onecut1, Onecut2, P2rx4, P2ry1,
Pah, Pak1, Palmd, Papss1, Paqr8, Parpbp, Pbsn, Pbx3, Pcca, Pcolce2, Pde11a, Pde3b, Pdgfa, Pdlim2, Pdzk1ip1, Phyh, Phyhd1, Pigy, Pik3c2g, Pkdcc, Plcb1, Plce1, Plcl1, Plg, Plpp3,
Pls1, Pold4, Pon3, Porcn, Postn, Ppp1r1b, Ppp1r36, Prelp, Prnd, Proc, Prr15l, Prtfdc1, Psca, Ptprm, Pts, Pttg1, Pzp2, Rap1gap, Rasgrp3, Rasl11b, Rassf3, Rassf4, C5h1orf210, C5l1, Elapor1,
Taf11l1, C8h11orf71, Tmem250, RGD1565184, Slc23a4, Rgn, Rhpn1, Ribc1, Rida, Rig1, Rnase1, Rnasel, Ropn1l, Rp2, Rsph1, RT1-S3, Rtn4rl1, Rtp3, Rtp4, Rufy1, Rwdd2a, Sbsn, Sdr39u1, Sema4a, Sema4g,
Septin4, Serpina1, Serpina10, Serpina11, Serpina6, Serpinb9, Sh3bgr, Sh3bp5, Slc13a4, Slc15a2, Slc1a2, Slc22a17, Slc25a21, Slc28a2, Slc29a1, Slc2a2, Slc35d2, Slc38a4, Slc50a1, Slc7a7, Smim22, Smoc1, Sorbs2, Spa17, Spp2,
Srbd1, Stau2, Stx4, Sult1a1, Sult1c2, Suox, Sv2a, Syne4, Tceal5, Tceal6, Tcf4, Ten1, Tenm3, Tff3, Tgfb2, Tgfb3, Tgfbi, Tgm2, Thada, Tifa, Timm17b, Tle2, Tle6, Tmcc3, Tmem198b,
Tmem203, Tmem223, Tmem63a, Tnfrsf9, Tpmt, Trim2, Trpm3, Trps1, Ttr, Ube2c, Ucp2, Unc5cl, Uox, Vcan, Vtn, Vwc2, Wbp1, Wdr5b, Wfdc2, Wif1, Ypel4, Zbtb4
